Gene list: CYTH3
Organism: Homo sapiens
Source: Harmonizome dataset CM4AI KOLF21J CRISPRi Gene Perturbation Atlas
Set type: gene perturbation
Association: gene-gene perturbation associations by differential expression of gene A following perturbation of gene B
Measurement: gene expression by RNA-seq
cytohesin 3. This gene encodes a member of the PSCD (pleckstrin homology, Sec7 and coiled-coil domains) family. PSCD family members have identical structural organization that consists of an N-terminal coiled-coil motif, a central Sec7 domain, and a C-terminal pleckstrin homology (PH) domain. The coiled-coil motif is involved in homodimerization, the Sec7 domain contains guanine-nucleotide exchange protein (GEP) activity, and the PH domain interacts with phospholipids and is responsible for association of PSCDs with membranes. Members of this family appear to mediate the regulation of protein sorting and membrane trafficking. This encoded protein is involved in the control of Golgi structure and function, and it may have a physiological role in regulating ADP-ribosylation factor protein 6 (ARF) functions, in addition to acting on ARF1. [provided by RefSeq, Jul 2008] (NCBI Entrez Gene Database, 9265)

Increased expression (277):
AMDHD1, EDN1, TMPRSS11D, MFAP5, MFAP4, CD80, SLC35G5, TSKS, ANKRD63, RANBP3L, SCARF1, EP400, MROH5, OVOL1, OLFML1, GPR83, EPX, CD6, ECE2, MAPK11, GBA3, CLXN, CRYGB, NECTIN4, C5orf58,
CD70, GOLT1A, GRIA2, HRH1, HTR5A, HRH4, GFRA3, RNF17, SLC5A1, ZACN, ADRB2, PLIN4, NR1H4, OR1I1, FAM167B, PDIA2, HGD, GPR151, C19orf38, OR52E8, TRIM77, SLC39A4, FAM221B, HCST, TNS4,
KHDC3L, OCSTAMP, C8orf74, SPINK13, RFX6, SPINT3, MYOM3, IQCJ, CXorf65, SH2D6, GJB1, SLC22A13, CEP295NL, FOLR3, TSEN15, CIITA, SFXN3, GPR26, FLI1, TRPC5OS, HLF, KRABD1, SPEM1, POM121L2, SRGN,
PLCZ1, C1QTNF9B, LMNTD1, TMPRSS6, SMPX, FCMR, TSPAN1, OR52E4, GPR35, CCER2, ROPN1B, CATSPERT, SPMAP2L, CIROZ, WASL-DT, SMIM31, LHFPL7, CCDC197, JAML, MINAR2, GNGT2, PCDHGA9, C3AR1, ZNF705G, OR2A14,
CACNA1S, FCGR2A, OLAH, MAG, PCDHB10, PTPRQ, ATP13A4, ATP13A5, NRN1, COL19A1, TLR7, TLR8, SLC45A2, ABCA9, TUBA4B, SOAT2, ACE2, ARMC12, C7, MTMR11, PGLYRP2, CCR9, BARHL1, MIP, CFHR3,
ABCA10, OXGR1, TESPA1, KLHL1, CXCR2, ZNF624, COX6A2, FAM209B, C2CD4A, BAHCC1, DDHD2, P2RY11, MR1, ZNF133, ITGBL1, FZD9, ABHD1, NTSR1, OR13A1, CSPG4, FCN3, CHST5, HGFAC, PCDHGB1, MAP3K19,
PCDHGB2, RRH, ISL1, TEKT5, CTSE, SOSTDC1, ALDH3A1, ORM2, NKX6-1, NMBR, FAIM2, ESPNL, GPRC6A, LMX1A, CLEC18B, OTOP2, B4GALNT1, GSTA2, KLK11, SFRP5, KLK7, CALY, LRRC15, ITGA11, ARL13A,
ZC3H12D, EPHA5, AMN, SIGLEC15, RIIAD1, RSPH1, MRGPRX3, ISLR2, DCST1, GGN, TMEM132C, GATM, ANGPTL3, SPDYE2B, TMEM52B, MEIG1, RNASE6, RPEL1, CYP27B1, MAS1, KCNU1, SLC22A7, TDO2, SLC10A5, NR4A3,
ADAM21, WBP2NL, SLC7A4, SLITRK1, EPN3, SLX1A, PTPN7, SPTBN5, RERE, MAGI2, NT5E, ADRA1A, DTYMK, FKBP9, PRKACB, GPR108, NUFIP1, DBNDD2, MINPP1, ZNF614, TTC31, CD7, BTBD2, SLC27A4, PRSS8,
INHBA, KDM5A, SUMF1, ZFPL1, SPACDR, EMP2, NIN, DPH2, MBNL2, SEMA4G, FOXM1, KMT2E, NOTCH3, PRH1-TAS2R14, TNFAIP6, P2RY6, PRKN, DNAH3, RPS11, RAB43, SLC35D2, CELF5, ZFP82, ZDHHC16, PTPN2,
USP3, ARPIN, CCDC32, CENPK, TACR1, FAM3B, HBS1L, OCLN, FECH, SYK, SOX6, FAM149A, H2AJ, SLC25A53, EZH2, LDOC1, EPHB6, ATL3, DCLRE1A, ASCC3, ZFP69, SDK1, SCLT1, DDHD1, ATXN2,
NT5C, ST6GALNAC4

Decreased expression (94):
- CYTH3 (cytohesin 3)
- CLIP3 (CAP-Gly domain containing linker protein 3)
- IL6ST-DT (IL6ST divergent transcript)
- SUSD4 (sushi domain containing 4)
- CA9 (carbonic anhydrase 9)
- SNPH (syntaphilin)
- HAL (histidine ammonia-lyase)
- KISS1R (KISS1 receptor)
- RAMP1 (receptor activity modifying protein 1)
- CORIN (corin, serine peptidase)
- ICAM4 (intercellular adhesion molecule 4 (Landsteiner-Wiener blood group))
- EFEMP2 (EGF-like fibulin extracellular matrix protein 2)
- DNAJB7 (DnaJ heat shock protein family (Hsp40) member B7)
- TEX38 (testis expressed 38)
- SYCP3 (synaptonemal complex protein 3)
- CLEC19A (C-type lectin domain containing 19A)
- TEKTIP1 (tektin bundle interacting protein 1)
- FAAH (fatty acid amide hydrolase)
- REP15 (RAB15 effector protein)
- PARVG (parvin gamma)
- PLEK2 (pleckstrin 2)
- IL1RAPL2 (interleukin 1 receptor accessory protein like 2)
- TMPRSS11E (transmembrane serine protease 11E)
- GRHL3 (grainyhead like transcription factor 3)
- SLC16A11 (solute carrier family 16 member 11)
- ZEB2 (zinc finger E-box binding homeobox 2)
- DPEP1 (dipeptidase 1)
- ABCD1 (ATP binding cassette subfamily D member 1)
- RERGL (RERG like)
- SMPD1 (sphingomyelin phosphodiesterase 1)
- MDGA1 (MAM domain containing glycosylphosphatidylinositol anchor 1)
- MESP1 (mesoderm posterior bHLH transcription factor 1)
- ABLIM3 (actin binding LIM protein family member 3)
- CLEC4A (C-type lectin domain family 4 member A)
- LDLRAD3 (low density lipoprotein receptor class A domain containing 3)
- EFCAB12 (EF-hand calcium binding domain 12)
- UFSP1 (UFM1 specific peptidase 1)
- SPATA16 (spermatogenesis associated 16)
- NFKB2 (nuclear factor kappa B subunit 2)
- MATN4 (matrilin 4)
- JPH2 (junctophilin 2)
- TMEM259 (transmembrane protein 259)
- NUDT15 (nudix hydrolase 15)
- ITPRID2 (ITPR interacting domain containing 2)
- MANBA (mannosidase beta)
- RGPD6 (RANBP2 like and GRIP domain containing 6)
- ZNF784 (zinc finger protein 784)
- PJA2 (praja ring finger ubiquitin ligase 2)
- EGLN2 (egl-9 family hypoxia inducible factor 2)
- SYT16 (synaptotagmin 16)
- HMBOX1 (homeobox containing 1)
- SYCE2 (synaptonemal complex central element protein 2)
- RPA2 (replication protein A2)
- DPPA5 (developmental pluripotency associated 5)
- XPO7 (exportin 7)
- ENOX1 (ecto-NOX disulfide-thiol exchanger 1)
- NCOA6 (nuclear receptor coactivator 6)
- ITPR3 (inositol 1,4,5-trisphosphate receptor type 3)
- RBPMS2 (RNA binding protein, mRNA processing factor 2)
- WTIP (WT1 interacting protein)
- TIPARP (TCDD inducible poly(ADP-ribose) polymerase)
- CNGA1 (cyclic nucleotide gated channel subunit alpha 1)
- CREM (cAMP responsive element modulator)
- C15orf40 (chromosome 15 open reading frame 40)
- SP4 (Sp4 transcription factor)
- RNF212B (ring finger protein 212B)
- LRIG3 (leucine rich repeats and immunoglobulin like domains 3)
- SNRNP25 (small nuclear ribonucleoprotein U11/U12 subunit 25)
- GRID1 (glutamate ionotropic receptor delta type subunit 1)
- C3orf62 (chromosome 3 open reading frame 62)
- RNASEH2A (ribonuclease H2 subunit A)
- ZNF652 (zinc finger protein 652)
- EFCAB10 (EF-hand calcium binding domain 10)
- PYDC1 (pyrin domain containing 1)
- OAF (out at first homolog)
- GAN (gigaxonin)
- RWDD3 (RWD domain containing 3)
- STAP2 (signal transducing adaptor family member 2)
- GLYATL1 (glycine-N-acyltransferase like 1)
- HDDC2 (HD domain containing 2)
- CHD8 (chromodomain helicase DNA binding protein 8)
- TTC13 (tetratricopeptide repeat domain 13)
- ENY2 (ENY2 transcription and export complex 2 subunit)
- CCDC107 (coiled-coil domain containing 107)
- ADH5 (alcohol dehydrogenase 5 (class III), chi polypeptide)
- RRN3 (RNA polymerase I transcription factor RRN3)
- VASP (vasodilator stimulated phosphoprotein)
- ADAMTSL1 (ADAMTS like 1)
- ABTB3 (ankyrin repeat and BTB domain containing 3)
- TRANK1 (tetratricopeptide repeat and ankyrin repeat containing 1)
- LRRCC1 (leucine rich repeat and coiled-coil centrosomal protein 1)
- MBD4 (methyl-CpG binding domain 4, DNA glycosylase)
- USO1 (USO1 vesicle transport factor)
- SURF6 (surfeit 6)
